Aberrant Cited2 Activating Nuceolin-Akt GSE119113 1
Homo sapiens, Enrichr library RNAseq Automatic GEO Signatures Human

Study: GSE119113
Set type: genes differentially expressed between conditions of a GEO RNA-seq study

Up-regulated or higher (250):
EFEMP1, GFPT2, PLS3, MOB3B, IGFBP4, FHOD3, TMEM156, LBH, LTBP2, SOX4, LRRC8C, DOCK4, STC1, PACS1, ARHGAP31, ENTPD7, DAPK3, TMCC1, AMIGO2, MCL1, SH3KBP1, AREL1, MT1E, DDR1, PDGFB,
TFPI2, VCL, EFNA1, FOCAD, MRTFA, EXT1, P4HA2, AHNAK2, IL6, PPARD, LOXL2, TPM1, KDM7A, CCN2, SYNPO, NEURL1B, CEP170, IGF2, HBEGF, MSN, IER3, COL4A1, NDST1, ITGA5, LTB,
RNF121, CYP24A1, SDC4, PXN, IGFBP3, UAP1, ZNF185, PLEK2, DUSP1, B4GALT1, DPY19L1, KIRREL1, RRAS, CD44, HSPA5, ABCA1, SPSB1, KRT7, PLAUR, USP2, IGF1R, TINAGL1, ANXA8L1, TNFAIP8, RRAD,
KLF10, MYO10, SLC25A37, GPR132, ABR, RP11-149F8.3, SNAP23, SLC26A2, CEMIP2, TPM4, PRSS23, MAP3K2, ADAM19, SLFN5, PSD3, INTS4P2, TGM2, PPP1R13L, DGKD, STK38L, FRMD6, RAI14, SEMA7A, PSMD2, FSTL3,
DDB2, ELK3, SMAD7, SPTB, LAMC2, SLC35F3, POLD4, EFR3B, MYO1E, ABL1, IFNGR2, TUFT1, ARHGEF18, ITGB3, PTPRK, UBASH3B, FNDC3B, SDCCAG8, PFKFB3, BMPR2, TRIB1, PDLIM7, ANKLE2, MT1L, IL11,
WNT7A, ICAM1, CDKN1A, ANO6, SH2D4A, BMF, RAP2B, CHST11, CH507-42P11.8, SEMA3C, PLOD2, MT1X, COL7A1, MT2A, SGK1, COL4A2, ACSL4, ETS1, KIAA1549L, DSE, TAGLN, CCDC80, MLLT11, G0S2, LRRC8A,
COL27A1, CD59, VASN, FURIN, ATP13A2, ACTB, JARID2, FBLIM1, PHLDB1, ITGB5, TP53I3, CCN1, MYH9, TUBA4A, NLRP1, NCOR2, SPOCK1, ACP2, MYEOV, CCND1, ODAPH, ZFP36L1, PTPRE, CDC42SE1, SPINT1,
TRAF1, ITGAV, MMP14, ANGPTL4, NEDD9, ANXA8, P2RY2, BPGM, MARCHF4, BNC1, NAV2, THBS1, SACK1A, CDH3, MYL9, DNMBP, BHLHE40, GADD45B, GALNT10, ITGA2, AKAP12, GLI2, ACO1, GLIPR1, STK24,
KCTD11, PLAU, STK32A, ANKRD1, PIK3CD, UBA6, CYTH1, KLF7, PADI2, IL13RA1, ACTN1, AFAP1L2, SERPINE1, JPT2, TGFBI, IL32, MICAL2, P2RY6, INAVA, IFNAR2, NAV1, CMTM3, TARS3, FERMT2, DNAJB2,
SMURF2, SERPINE2, FERMT1, EPHB2, COXFA4L3, ZYX, FLNB, SKIL, OCIAD2, PTK2B, LMCD1, ETS2, HBB, ACTG1, JUNB, LAMB3, LDHA, HBA2, PMEPA1, TMEM41B, GRAMD1B, MBOAT2, ULK1, ARK2N, SWAP70

Down-regulated or lower (250):
AC007325.2, AC090094.1, ACOX2, ADGRG6, AEN, AHNAK, AHR, AIFM2, ALDH3B1, ANLN, ANXA1, AQP3, AREG, ARHGAP11A, ARHGEF2, ARHGEF4, ASPH, ATAD2, ATP2B4, ATP8B1, AURKA, AURKB, BAG1, BDH1, BRCA1,
BUB1, BUB1B, C11orf86, CABLES1, CALM3, CAVIN2, CBS, CCDC85C, CCDC86, CCNA2, CCNB1, CCNF, CCNYL1, CD24, CDC20, CDC25A, CDC25B, CDC45, CDCA2, CDCA3, CDCA5, CDCA8, CDH1, CDK1, CDK5RAP2,
CDRT15P14, CEBPD, CELF2, CEMIP, CENPO, CEP250, CEP55, CEP72, CHAF1A, CHEK2, CIT, CKAP2L, CKAP5, CKS1B, CLDN11, CLDN3, CLU, CNDP2, CNKSR3, CRYBG1, CTNNAL1, CYP1B1, CYP4F11, DDIAS, DHFR,
DLGAP5, DSCC1, DTL, DUSP5, E2F2, E2F8, ECT2, EFHD2, EME1, ERCC6L, EREG, ESCO2, ESPL1, EXO1, EXOSC2, FANCA, FANCD2, FANCI, FGFRL1, FKBP4, FOSL1, FOXM1, GAS2L3, GINS4, GPAT3,
GPSM2, GSR, GTPBP6, GTSE1, H2AX, HASPIN, HERC4, HERC5, HJURP, HK2, HMGB2, HMMR, HPCAL1, HSP90AA1, HSPA1B, HSPA8, HSPD1, ID1, IFIT1, IFIT3, IL24, INCENP, KIF11, KIF15, KIF18B,
KIF20A, KIF22, KIF23, KIF2C, KIF4A, KIFC1, KNSTRN, KPNA2, LCN2, LDLR, LMNA, LMO3, LMO7, LONRF2, LY6K, MAPKAPK3, MBP, MCM10, MCM2, MCM3, MCM4, MCM7, MELK, MFF, MKI67,
MROH6, MTCL2, MTHFD1, MTSS2, MYBL1, MYO18A, MYO5C, MYOF, NAMPT, NAPSA, NAT10, NCAPD2, NCAPD3, NCAPG, NCAPH, NCOA7, NEIL3, NEK2, NOB1, NOL6, NOLC1, NOP14, NUP188, NUP88, NUSAP1,
OASL, OSBPL3, OSGIN1, PBK, PC, PEG10, PIM3, PIMREG, PKMYT1, PLEKHG4, PLIN2, PLK1, PLK4, PODXL, POLQ, POLR1E, PPL, PPP1R15A, PPP2R3B, PRC1, PSRC1, RACGAP1, RFC3, RGS3, RHPN2,
RRM2, RUMY3, SACK1D, SAPCD2, SHCBP1, SLC25A10, SLC25A11, SLC6A6, SPAG5, SPC24, SRXN1, STC2, SUSD2, SYT12, TACC3, TACSTD2, TBC1D8, TCF19, TENT5B, TFAP2A, TIMELESS, TK1, TMC5, TNPO2, TOB1,
TOMM40, TOP2A, TPX2, TRERF1, TRIP13, TSR1, TTF2, TTK, TUBA1B, TUBA1C, TUBB, TUBB3, TUBB4B, TXNRD1, TYSND1, UBE2C, UBE2S, UGDH, VGF, WDR62, WWTR1, XRCC2, ZFP36, ZNF367, ZWINT
